Cortex RNA M37 Module (Skyblue3) PMID26900923
Homo sapiens, Enrichr library HDSigDB Human 2021

Study: PMID:26900923
Set type: gene signatures collected for Huntington's disease research
Resource: https://www.hdinhd.org/

Genes (391):
ABCB7, ACER3, ACSL4, ACVR2A, AKAP11, ALG11, AMPH, ANKRD45, ANKS1B, AP1AR, AP3M2, APH1B, APLP2, ARFGEF1, ARMH4, ASTN1, ATE1, ATG4C, ATL1, ATP2B4, ATP2C1, ATXN3, AZI2, B3GALT1, BCAT1,
BCLAF1, BIRC8, BMPR1A, BPNT2, BRI3BP, BRMS1L, C1QL3, CACNA2D1, CACNB2, CADM2, CADPS, CADPS2, CAND1, CBFA2T2, CBFA2T3, CBX5, CCDC50, CCDC73, CCDC85A, CCDC88A, CCNY, CD47, CDC27, CDC42SE2, CDH13,
CDH18, CDKL2, CEP76, CHIC1, CHL1, CHM, CHML, CHMP1B, CHMP1B2P, CLCN4, CLIP4, CLMP, CLTC, CNTN1, COPA, COPG2, CPSF2, CSE1L, CSNK1G1, CUL4A, CUL4B, CXXC4, CYB5B, CYRIA, DCAF10,
DCAF7, DCP2, DCUN1D4, DDB1, DDX42, DDX6, DEK, DHX9, DNAJC14, DNAJC18, DNAJC5, DNAJC6, DNM2, DNM3, DPP6, DSEL, DZIP3, EFR3A, EIF2AK1, EIF3C, EIF3CL, EIF4ENIF1, EIF5A2, ELAVL2, ELAVL4,
EPB41L3, EPHA4, EPHA6, EPHA7, EPM2AIP1, EPS15, ESF1, ESRRG, ETV1, EVI5, EXOC6, FAF2, FAM120C, FAM169A, FAM8A1, FAR1, FASTKD2, FBXL17, FBXL3, FBXW11, FGF10, FIG4, FMR1, FNIP1, FOXP1,
FUT9, GABRA1, GABRA4, GABRB3, GABRG2, GALNT1, GALNTL6, GCC2, GCLC, GDA, GGPS1, GLCCI1, GLS, GLYR1, GMPS, GNAQ, GNL3L, GOLGA1, GOPC, GOSR1, GPD2, GPR155, GPR22, GREM2, GRIA1,
GRM7, GRM8, GSK3B, GUCY1B1, HCN1, HERC3, HIF1A, HLTF, HTR5A, IL1RAPL2, IPO11, IPO5, IPO7, ITGBL1, JAK1, KANTR, KCNC2, KCND2, KCND3, KLHDC1, KPNA1, KPNB1, KRT222, LANCL2, LMBRD1,
LMO3, LNPK, LONRF2, LRPPRC, LRRTM4, MACROD2, MAGI3, MAP3K2, MAPK1, MAPRE2, MARCHF6, MARCHF7, MBNL2, MBTPS2, MCTP1, ME2, MFSD6, MLLT3, MOSMO, MSH2, MTMR6, MTMR7, MTREX, NALCN, NCEH1,
NCKAP1, NCOA7, NDRG4, NECAB1, NEGR1, NEK7, NETO2, NEXMIF, NLGN1, NSF, OSBPL1A, OXR1, PAIP2B, PAK3, PAM, PAPOLG, PBRM1, PCDH10, PCDH17, PCDH19, PCDH9, PCDHAC1, PCM1, PCMTD1, PCYOX1,
PCYT1B, PDE1A, PDIK1L, PDK3, PDS5B, PEG13, PGM2L1, PIBF1, PIGN, PIK3C3, PIK3R1, PJA2, PKN2, PLPPR4, PLXNC1, PNMA2, PNMA8A, POLR2B, PPM1A, PPP1R7, PPP2R5E, PPT1, PRDM4, PRKAA2, PRKACB,
PRKCI, PRKG1, PRPS1, PRPS2, PSMD1, PTPRA, PTPRN2, PUM2, RAB11FIP2, RABGAP1, RABGAP1L, RAP1GDS1, RASA1, RBBP6, RC3H1, RDX, RECQL, RESF1, RFC1, RFX3, RIC3, RLF, RLIM, RNMT, ROBO1,
RSPO3, RTF1, RUFY3, RUNX1T1, SATB2, SCN7A, SEMA3E, SENP7, SFMBT1, SH3GL2, SLC23A2, SLC24A3, SLC30A4, SLC35A3, SLC35B4, SLC41A2, SLC7A14, SLC8A1, SMAD2, SMAP1, SMARCA1, SNAP91, SNX12, SNX13, SNX19,
SOCS6, SP3, SPOCK1, SPOPL, SPPL2A, SRPK2, SSR1, SSX2IP, ST7L, STAM2, STAU2, STUM, STXBP6, SUGT1, SV2A, SYNJ1, SYT1, SYT4, TAFA2, TAOK1, TARDBP, TARS3, TASOR, TCF4, TDRD7,
THNSL1, THOC2, TIPE3, TMEM106B, TMEM126B, TMEM167A, TMEM184C, TMEM74, TOMM20, TRHDE, TRIM23, TRIM44, TRIP4, TSPYL4, TTC9, TTC9C, TTLL7, TXNDC16, UBE3C, UBR1, ULK2, UNC5D, USP45, USP46, VPS39,
VPS50, VPS53, WASHC4, WDR44, WDR47, XIAP, XPOT, YIPF6, YPEL2, YY1, ZBTB41, ZC3H14, ZDHHC17, ZDHHC2, ZFX, ZKSCAN1, ZMAT4, ZMYND11, ZNF107, ZNF148, ZNF208, ZNF24, ZNF280B, ZNF280D, ZNF281,
ZNF493, ZNF600, ZNF644, ZNF654, ZNF729, ZNF780A, ZNF780B, ZNF8, ZNF846, ZNF880, ZNF91, ZNF99, ZNRF2, ZWINT, ZYG11B, ZZZ3
